# Aminomethyltransferase

Organism: Homo sapiens
Source: Enrichr library LINCS L1000 Chem Pert Consensus Sigs
Set type: genes differentially expressed after treatment with a drug or compound
Resource: https://maayanlab.cloud/sigcom-lincs/#/Download

Up-regulated or higher (248):
NBL1, SYNPO, ITM2B, IKBKE, C1R, ERBB2, IQGAP2, GREM1, CCN3, DHRS2, ANK2, GATM, GPM6A, MEAF6, ATG3, EPHA3, TUBB2B, KCND3, TUBB2A, BAG2, C7, OLFM4, EIF1AY, EFHD2, ROBO1,
FGL2, CDC42EP3, HPF1, JMJD6, CDH17, PPP2R5C, CHGB, IVNS1ABP, PTPRN2, TRIB2, PTGER4, SEMA5A, ASAP1, CFD, LDHB, SRGN, EML4, CNOT7, PRAME, MBD2, GNAI1, MAOA, AKAP1, NPTX2, HNRNPD,
SORBS1, PFKP, SMTN, HOXB7, VIM, PLPP3, IL1RN, RND3, CCNF, CEACAM6, STOM, VDAC3, CXCL14, ANP32E, MFHAS1, MSH6, MAGEA3, COTL1, ID3, ING2, CD14, F13A1, EDNRB, ERAP2, GPNMB,
MYH11, RAB11FIP1, CNN1, ASPH, ARL6IP1, FOXF1, HOXB5, TNC, TACC1, SH3BGRL, CDC20, CYP26B1, RRS1, TMEM47, GOLGA8A, FABP5, CHGA, SMAD2, COLEC12, CAMK2G, UBE2C, ME2, LBH, NRN1, ACTL6A,
ADH1B, TXNL1, CTSE, TFAP2A, CTSS, TLR4, NCAM1, CLTA, C1QA, ADD3, AP2M1, PLK1, RAC1, FHOD3, PCSK5, PCOLCE2, PRKD3, DMD, CAST, MEIS2, JAM3, NUSAP1, MXRA7, NOVA1, FCGBP,
LAMP3, CBX1, CCL13, TLN1, MARCKS, NCOA1, PTCH1, LYPLA1, PLN, ISL1, ABCG1, INA, PLTP, SETBP1, CXCL5, SALL2, TBXA2R, MAN1C1, SLC4A4, REEP1, DES, ENO2, HPGD, BEX1, SLC39A6,
MMP12, LRRN3, TMEM176B, TUBB4B, FBXL7, EREG, PLBD1, HOPX, TOX3, ITGA8, DIO2, RNF167, EXOSC4, RRM2, PEG10, PLXNA2, DKK3, TMEM255A, TCIM, UBE2G2, S100A2, TOX, RAB38, LTBP1, SMAD4,
NF1, CNR1, LMOD1, NCALD, GSDME, ADGRL3, AKAP12, BCHE, SUCLG2, S100A9, ADAT1, PDZRN4, TGFB1I1, EFNB2, REG3A, BUB1, PCSK1N, CAV1, CXADR, SERPINB5, KIF2C, SDC4, PRKAR2B, EDNRA, MAF,
DACH1, RNF128, TBC1D31, KRT20, CYCS, CHMP2A, SPRED2, TBX3, COL4A2, SPINK1, SPARCL1, IGFBP5, EIF4G1, CCNB1, GNAL, AMIGO2, MITF, SPARC, CADM1, SUZ12, CIAPIN1, PBX3, EIF4E, COX15, PRKAR1A,
RNASE6, CLTB, MAB21L2, ZEB2, S100A8, KLF5, UBR7, IL18, WDR7, PDLIM2, SOBP, NTRK2, RAB11A, KDM5D, LPXN, MAGEA6, PSCA, ACTG2, NT5E, GAREM1, PGAM1, MYCL, TCEAL9

Down-regulated or lower (245):
KRT19, PIEZO1, VTCN1, AHSG, DNAJB6, SLC30A1, S100P, SH3GL3, PAPSS1, WASHC4, IRAK1, FGB, MZB1, MT1F, SCGB2A1, ANXA3, CHST15, POLD4, DOK5, ALB, CFB, MRS2, KLK6, HSP90B1, LPAR6,
CA2, STK38L, ABHD4, PRSS8, TNFRSF10B, SP100, KRT81, RNF130, INHBE, ADIRF, RIDA, CREB3L2, MUC5B, PLSCR3, MAMLD1, APOC1, ORM1, CRISP3, PROM1, FASN, ARHGAP29, SLC1A5, PMM2, KRT23, CRP,
CLMN, MUC16, CCNG1, HIVEP1, ASNS, SERPINA3, TM9SF4, F2RL1, ADGRA3, CYBA, HMOX1, DMTF1, FOLR1, SHMT2, VAMP8, ABCC1, LY96, KDELR3, CD55, KLK5, SLC12A8, PXDN, SLPI, TPD52L1, MSLN,
SERPINF1, SLC15A2, RBP4, SLC19A2, DEFB1, HAT1, CHP1, BID, MT1M, ARPP19, ST6GAL1, CP, SC5D, SPR, TALDO1, INSIG1, MBOAT7, CEMIP, XBP1, SOX9, NPC1, EPS8L2, SELENBP1, PTPRK, CLU,
IFITM2, IFITM3, LSS, TMT1A, TACSTD2, ADGRG6, IDI1, HSPA6, GMPR, SLC6A14, HAMP, SHTN1, IGSF1, SCNN1A, LCN2, MYL2, GAB2, BSPRY, GLRX, CASP7, MORC4, RAB40B, HDDC2, MLF1, SYNDIG1,
FAM171A1, RRBP1, CA12, DDIT4, FCRL2, CLDN3, PLCB1, CRLF1, BAG3, IKZF1, ATF3, HERPUD1, ARHGEF2, ELF3, BPIFA1, KLK8, KRT14, NT5DC2, KRT18, SLC7A11, ARMCX3, HP, CRYAB, CHI3L1, INHBA,
GULP1, EDEM1, EIF2S2, NQO1, EFNA1, GLA, CEBPG, HSD17B7, APOB, ARHGAP17, VGLL4, KLK11, TGM2, FN1, PYCR1, CARMIL1, MICAL2, AKR1C1, NNMT, MYO5C, DLK1, CTH, PTPRE, GALNT3, KAZN,
ATF4, ARG2, ICAM2, PRDX6, CHAC1, LCP1, GABRP, SPINT2, SERPINA5, MXD4, SLC38A2, SEC24A, CYB5R2, VEGFA, WFDC2, ITGAE, CDK7, CLDN10, UGDH, WDTC1, SERPINA1, MMP7, GFPT1, AKR1C3, NUPR1,
SLCO4A1, KRT15, ARFIP2, PCGF3, NQO2, AKR1C2, SLC17A9, PPIB, TMEM41B, MB, CHPT1, ARMCX6, ISG20, CRIP1, RFX5, CYP1B1, RBCK1, UXS1, LMCD1, STC2, CETN2, ASS1, PLEKHB1, FDPS, TRIB3,
KLK10, DHCR24, HEBP2, CASP10, IFITM1, TSC22D3, CEP57, CLIC5, PADI2, PLEKHM1, UAP1, DHCR7, PGD, SCD, NUTF2, LBP, LDOC1, DNAJB1, SSR4, SEL1L
